Organism: Homo sapiens
Source: Harmonizome dataset LINCS L1000 CMAP Chemical Perturbation Consensus Signatures
Set type: small molecule perturbation
Association: gene-small molecule associations by differential expression of gene following small molecule perturbation
Measurement: gene expression by L1000 assay

Increased expression (128):
FOXN3-AS2, LOC100130331, SSX7, TACR3, OCM2, ANKRD34C, CADM3-AS1, GTF3C4, BEND5, TRHR, CSF2, HAUS6, MTRF1L, DSCR4, ATAD5, HAUS5, GRIN2B, GRM6, CHAT, HBE1, CPAP, HMGCS1, ITGB6, ACVR2B-AS1, LHCGR,
GFRA3, ADAM23, PSG2, SPIN2A, KCNJ14, EPS15L1, MYEF2, PELI1, FIRRM, VDAC1, MYH8, ADGRV1, PLK4, SKA1, DIAPH3, ALK, ZNF507, CABYR, KYAT1, MAST2, ART3, TRPV1, IFNA5, RXRG, LRRN3,
TFDP2, MAMLD1, XCR1, NTNG1, DCAF1, DRD3, GAL3ST1, ERICH1, CYLC2, CHRNA3, DISC1, ULK4, TEX15, LOC283683, PCDHA6, TNPO1, RAD51AP1, RBL1, SCGB1D1, ERVMER34-1, SEPTIN6, GUCA1A, RAVER2, TAS2R13, ITGB1BP2,
CCHCR1, LUZP2, ASIC3, OPN1SW, EPPIN, SCN4A, PRL, RUVBL1, PLS1, CCR4, APLNR, POU2F3, KIF23, FBXO11, DNM1L, FDPS, LPIN1, CHD2, TAAR2, CA1, CTAGE11P, SPICE1, C11orf21, ADRB1, OR2J3,
PPP1CB, LINC00939, PLAG1, HSPG2, TULP2, COL4A2, PRKN, CLUL1, TAS2R16, SLC5A4, MYO16, SLC12A7, FRK, PHF14, NPY2R, XIC, MCHR1, S100B, GCNT2, PLA2G2F, DNAL4, MTMR10, GPR22, LGSN, GINS3,
SPACA1, CACNG1, GOLGA6A

Decreased expression (85):
CDC20, CAST, MAPKAPK3, ATMIN, NPEPL1, PFKL, KIF26B, BORCS6, PLCB3, GPSM2, COPB2, ATP7A, SART3, DAP, CDH1, GP1BB, GINS2, MAT2A, ELAVL3, ELOVL1, SLC37A1, CPB1, TMEM100, SRPK2, NR2F6,
IQCC, IRAK4, F7, TRPV6, MLXIPL, NEK4, CCDC71, BDKRB1, PCDH1, MORN1, PXMP2, MAST4, DNAJC1, LONP2, VRTN, ELF3, PLD2, MEF2C, NT5C2, RBM17, ADGRF1, NPPA, GOLGA2P5, CNPY4, SCAF11,
SPR, PBRM1, ARAP2, RBBP8, CISD1, DYNC2H1, SPG7, PSCA, TYW1, ATP2C2, TOX3, PARD6A, CEBPE, NEDD4, HIVEP2, SLC2A10, PTGER1, FOXJ1, NADSYN1, TPT1, PPFIBP2, TLR4, COX4I1, SCARA3, HAS2,
ESRP2, TJP3, SAP30L-AS1, AMIGO2, PCDHB12, MED8, BAZ2A, SQSTM1, TPPP3, CCL24

Set: BRD-K11310449
